Organism: Homo sapiens
Source: Enrichr library RNA-Seq Disease Gene and Drug Signatures from GEO
Set type: genes differentially expressed between conditions of a GEO RNA-seq study
Resource: http://www.ncbi.nlm.nih.gov/geo/

Up-regulated or higher (498):
TOMM40, BCAP31, STRN4, EXOSC6, SSBP4, TP53I13, STUB1, MRPL12, RPLP0, MLST8, TMBIM6, COX8A, SNX17, RNPS1, FASN, CENPB, PRKCSH, RPSA, SLC1A5, CH507-9B2, PUSL1, RABAC1, SLC33A2, PAK4, PGP,
VPS51, GPS1, SLC4A2, RPLP1, OAZ1, PRRC2A, TBCB, ATP6V0B, SRSF9, MZT2B, TUBB4B, RAVER1, MZT2A, JTB, LY6E, UQCRC1, SREBF2, LOC102724594, IRS4, FLOT1, CENPV, CHCHD2, FAAP100, RHOC, RPL13A,
RPS14, AKT2, HSPA8, FLNA, RPL13, SELENOO, PKN1, XRCC6, AKT1, AP2M1, AKR7A2, NSMF, PDXP, PIGQ, FASTK, GRK6, CLPTM1L, MRPL55, IER2, TIMM50, CLPTM1, DDX49, H4C14, MCM2, EIF6,
PTPA, RPN2, RPS3, GNB2, CDK4, GSK3A, ZNF354B, CYBA, H1-10, ARL6IP4, ARF1, AP1B1, PGD, CNP, BAG6, DNPH1, SLC52A2, BSG, TUBA1B, JUN, BTBD6, OGFR, UBC, NOC4L, RBM42,
ARHGDIA, YBX3, NCLN, H2BC18, PFKL, GPI, UBB, RAC3, BASP1, ARF5, SLC25A6, LSR, MANEAL, ZNF787, SURF4, LMF2, HLA-C, CD276, DUS3L, ILF2, HMGA1, PHB2, TIMM17B, CDT1, ULK3,
UBE2M, NOSIP, NDUFAF8, EEF1A1P5, EEF2, STUM, KEAP1, ADAM15, IPO4, ANAPC5, RASL10B, MYBL2, NR2F6, B4GALT2, DDX39B, CD81, MPST, GADD45GIP1, MRPL37, FARSA, STRA13, TRAF4, YDJC, ODC1, COPE,
SYDE1, RACK1, PHGDH, FPGS, MRPL38, CKB, USP5, MRPS24, NENF, GTF3C5, ATP6V0C, AC016739, GRAMD1A, HSPBP1, KLHDC3, TMED1, RPS2, ERGIC3, E2F1, SSNA1, IRAK1, PRPF8, CDCA4, PPP1R14B, EEF1G,
WDR83OS, LRP3, GPAA1, KRT8, PPP4C, NDUFS8, GUK1, GET3, ZNF703, RNH1, SLC35H1, PKM, RPL29, EIF4EBP1, FTL, LLGL1, HGS, PSMD3, TRAPPC5, NHP2, TMEM259, TUBB, TIMM44, SHKBP1, SLC25A39,
HACL2, SLX1A, RHBDD3, TADA3, MT-CO1, DVL1, EIF4A1, PAXX, RHOB, ATP1A1, CTBP1, HCFC1, TKT, DHX30, TAGLN2, CDKN2A, MAGED2, CSNK1E, KPNB1, SRSF2, EFTUD2, ANAPC11, NOC2L, AGPAT3, POLD2,
ZNF771, CAPNS1, SQSTM1, SAMD11, ISOC2, PAQR4, LSM7, C1orf122, SCRIB, RPL18, FOXC1, WDR18, UBE2S, NDUFA13, MCRIP1, GIPC1, SIAE, SGTA, AGPAT2, DIPK1B, MRPS12, ATP5F1D, CCND3, AP1M1, TMEM160,
AC090498, LGALS3BP, ATG4D, TRIP6, FASTKD4, PSMC4, ISYNA1, GPX4, TSEN34, LSM4, CLPP, MTRNR2L12, LMNB2, SYNGR2, TBC1D9B, EIF3CL, MCM7, SAMD4B, UBL4A, MAP2K2, SLC39A1, DNM2, CTSD, UBE2SP1, NT5C3B,
TMUB1, LMAN2, PITX1, MIF, MARS1, RCC2, MAZ, STK11, CALR, EIF3F, ERI3, PSMD2, GPX1, PGAM1, SFPQ, SOX4, UBA1, DNAAF5, KHDRBS1, NDUFB7, SLC25A1, PUF60, H2AC19, ATF4, PIGT,
ZNF428, MT-CO3, ALDOA, ACTB, POMGNT1, GRN, CLU, YIF1B, PLEKHM2, MED25, INTS11, HNRNPM, PIN1, RNF187, METTL26, SBF1, VIM, WIZ, AGPAT1, TTYH3, RNF40, POLD1, AURKAIP1, CDC20, NOMO3,
HLA-A, CST3, H2AC11, EGLN2, CD151, NPDC1, RUVBL2, MDK, TRIM28, CYB5R3, MED16, DDT, SCAND1, HSPA1B, P4HB, RPL15, PIK3R2, BTBD2, PTMS, DLX2, C19orf48P, RPL18A, LAGE3, MRPL41, SRM,
NAXE, SLC25A10, CYC1, AP2S1, SIRT2, JMJD4, RAB34, C1orf35, NCAPH2, IMPDH1, NOP53, BOP1, GAPDH, PSMB4, RABL6, SLC25A11, RPS10, MKNK2, CEBPA, PRELID1, PSAP, C12orf57, PFKP, SRF, CSK,
NUBP2, ECSIT, ROMO1, VARS1, RP11-475C16, EMC10, FLOT2, MBD3, HINT1, RUSF1, PPIF, RPS5, PTOV1, CTU1, PKMYT1, PLXNB2, KIF22, POLR2L, METRN, C1QBP, NDUFB11, HES4, MCM3, H2AX, DPH2,
TRABD, PRDX4, NME3, TUBA1A, SIVA1, ATP13A1, ZFHX3, MTCH1, FAM174C, ENO1, FUS, PPP5C, COMTD1, PLK1, UBE2SP2, IRF2BP2, APRT, RPS19, FAAP20, KHSRP, POLR2E, CDC34, EIF4G1, PCSK1N, POLR2J3,
DUS1L, PGAP6, UBXN6, THOP1, CCDC85B, POLR2I, RPS28, MTRNR2L8, ZDHHC12, FEM1A, IGFBP2, UBL7, AUP1, RAB1B, LRWD1, ECI1, ELOB, SERPINH1, MCM5, TMED3, TXNDC5, UBE2J2, LRRC41, SNRPB, FBXW5,
NECTIN2, FTH1, TYSND1, ACOT7, HNRNPL, EPN1, NDUFS7, SLC3A2, CCT7, SHMT2, HM13, MRPS34, MAF1, CCT5, SZRD1, B3GAT3, IFRD2, RPS15, NME4, USF2, NDUFA11, HSF1, NELFB, PRMT1, HSP90AB1,
UQCR11, MYDGF, TUBA1C, NT5DC2, TSEN54, TK1, NUDT16L1, EXOSC5, PFN1, ACTG1, CPNE1, CD320, DYNC2I2, APH1A, SCAP, PLD3, BCL7C, MRPL4, FKBP8, JUND, ADISSP, RNPEPL1, PIM3

Down-regulated or lower (495):
HNRNPA2B1, RSL24D1, ANKRD46, CSDE1, NASP, EEF1A2, HSP90AA1, RPS27, NAA50, RPL14, PINX1, TEX261, CSRP2, TRMT61A, EBNA1BP2, GHITM, CAPZA1, RPL36AL, PRPS2, ATP5MC2, CHMP1B, TSPYL1, DDAH1, SNRPE, CDC37,
HERC3, RPL23, ANKRD40, MAD2L1, RPS8, RSL1D1, RPS23, DDX18, MYEF2, MRFAP1, TOX4, TRUB1, NSA2, H3-3A, RPL35, RBM39, RAD23B, MATR3, TAF15, DHFR, RPS15A, U2AF1, NCBP2, JPT1, RPL11,
EIF4EBP2, YWHAE, WDR74, SMARCE1, SCD, UBE2D3, RPL26, SEH1L, STIP1, ANP32A, YWHAZ, AMD1, CCDC137, NUDC, NDUFS2, ANP32E, TSNAX, RPL35A, TRIR, RPL24, HNRNPK, UBE2C, RPL31, RPS7, MRPS18B,
EIF3I, NPM1, RPS25, DNAJA2, HNRNPU, MRPL40, API5, PSMB5, CAST, RPL4, ARPP19, PITHD1, CHMP4B, FYTTD1, DDX21, HSPA9, MRPS26, RPS24, MLX, NAA15, RP11-466H18, URM1, SRSF7, CKAP2, SNRPG,
SMIM11, RLIG1, ZMAT2, EIF1AX, REXO4, RPS13, TPT1, EML4, PDRG1, SNRPA1, PEBP1, UQCRFS1, RPL30, NUDT21, COX7A2L, LARP4B, SRP14, ATP5IF1, PRR3, G3BP1, PSMB7, NACC1, MRPL36, HNRNPD, RPS26,
STAU1, GNL2, NAT9, CTB-50L17, TOR1AIP2, RPL41, BTF3, CD99, PRDX6, NDUFS5, NUCLEOLIN, PSMA6, RP11-574F21, MAPRE1, CYCS, PPIE, THEM6, RPL27, CHCHD1, RPL7, EAF1, RPL27A, COX5A, TCP1, EIF2S3,
RUVBL1, EEF1A1, UBA2, GATD1, DAP, LDHB, BRIX1, UBE2E1, ADH5, PPIA, SNRPF, PDIA6, ANP32B, ZC3H15, RPL5, ALYREF, RPL19, RPS4X, SKA2, FMC1-LUC7L2, SSB, MRPL15, PARK7, EDF1, FUBP3,
SMC1A, PSMD9, SKP1, RPL23A, EXOSC2, COTL1, RPL36A, PRKAR1A, RPL6, SDHC, SKIC8, JPT2, RPS2P5, NSUN2, PCBP2, ZRANB2, EIF3M, NOLC1, HNRNPH3, GNPTAB, ACTR2, METAP2, MT-ND2, SSBP1, NDUFA5,
CDC5L, CHAC2, EPB41L3, GLYR1, PNP, FKBP4, PABPN1, SLX1B, HSPD1, TPI1, DKC1, EIF2S1, EMG1, ETF1, SRP9, RAD51AP1, DENR, POLR2J, CANX, PPP2CA, YWHAG, ATP5ME, PCBP1, SEC22B, GRPEL1,
LIN7C, RTRAF, NEDD8, RPL36A-HNRNPH2, CHMP3, RRP15, EIF4B, HMGN2, PITPNB, SUB1, FHL2, SUMO2, BEX4, DNAJC11, TSFM, MRPS21, AHSA1, FKBP3, HP1BP3, RPL3, EIF2S2, PRDX3, SRPK1, NDUFA10, ERH,
DESI1, STEEP1, RBM3, SRSF5, PTGES3, PPP1CC, ARPC3, TPM1, ATP5PB, TWF1, RP11-577H5, RAN, FKBP5, PSMB1, MAPK9, PDCD5, SUMO1, RP11-343C2, RBM34, PDLIM1, HMOX2, RP11-887P2, KRAS, RBM8A, FHL1,
NPM3, MRTO4, MMACHC, GTF2H2, ILF3, BTF3L4, TCEA1, RPS21, PTMA, RPL17, DEK, UNC119B, THAP11, NME1, RPL21, SF3B4, DDX3X, BEX1, ISG20L2, CFDP1, SNRPD2, EIF4H, MCTS1, PFDN2, SURF6,
CBX3, TFAM, AIF1L, COX4I1, ZNHIT3, CFL1, EIF4G2, NACA, GABPA, RBMX, SRSF3, PSAT1, UPF3A, YWHAB, SET, DNAJA1, MAPK1IP1L, SNRPD1, PAF1, LYAR, CLTA, MRPL51, LBR, VPS72, UBE2I,
AC016708, RPL38, RAB1A, HNRNPA1, UBQLN1, PIN4, PAPOLA, DAD1, RPL39, PPP2R1A, CZIB, FBL, RPS17, GMPPB, RPL8, SCML1, NUCKS1, PRDX1, PAICS, TRA2B, MYO1C, HNRNPR, NME2, KNOP1, UBE2N,
RPL32, PARP1, RPS20, PSME1, RTF2, SRPRA, SNW1, PLCG2, UQCRH, PSMD7, HNRNPF, YBX1, C11orf58, COX7A2, HNRNPAB, ERP29, SRSF1, NDUFB8, CSNK1A1, STMN1, RPL26L1, HNRNPDL, HMGB1, ATP5PO, CALM1,
RCC1, PLS3, APEX1, DDX46, RPL7L1, RPL10A, NDUFA7, SUCLG1, BAG2, RAB7A, MRPL30, MTPN, RPL10, HNRNPH2, RPL22, CD2BP2, MACROH2A1, SRSF10, DFFA, RNASEH2A, ZCCHC12, STX7, ERVK3-1, MORF4L2, UTP11,
CHMP5, HNRNPC, ANXA5, MRPL16, DSTN, PTP4A2, UBE2G2, CALM2, TAF5L, NUBP1, COPS6, ETFB, NAP1L1, ZNF207, NDUFA8, PA2G4, ATP5MG, RPL7A, H2AZ1, SRSF4, COX5B, ADIPOR2, FAIM, TSR2, TARDBP,
SMNDC1, TXLNG, GPATCH4, HNRNPH1, PFDN6, MLEC, EID1, MRPS25, EIF3K, RPL12, UBA52, ATP6V1G1, KRR1, LAMTOR1, SERBP1, RP11-423H2, ST13, MRPL49, EIF5A, RPS11, SOD1, AK2, SINHCAF, CFAP298, UBE2L3,
FUBP1, COPZ1, HMGB2, SUPT16H, LUC7L3, PSMA1, PDHA1, NRAS, RPS9, SNRPD3, PPP1CB, SUDS3, RPS6, WBP2, RAB11A, SYNCRIP, TXNRD1, CHTOP, STRAP, PSMD11, CNBP, RPS27A, ATP5F1C, DHCR24, ATF5,
TPM3, TOMM34, DDX5, MRPL46, AP1S2, HNRNPA3, PSMC3, NDUFAB1, DLD, TRA2A, TMPO, PSMB6, PRELID3B, HSPE1, YME1L1, NIFK, TOMM20, RPL37, HDDC2, MORF4L1

Gene list: STAU1 HEK293T knockdown GSE52447
Study: GSE52447
